Organism: Homo sapiens
Source: Harmonizome dataset LINCS L1000 CMAP Signatures of Differentially Expressed Genes for Small Molecules
Set type: small molecule perturbation
Association: gene-small molecule associations by differential expression of gene following small molecule perturbation
Measurement: gene expression by L1000 assay

Increased expression (110):
1060P11.3, ABCG2, ABLIM1, ACTN1, AKR1B10, AKR1C1, AKR1C2, AKR1C3, ALDH1A1, APOD, AREG, ARHGEF2, ASNS, ATF4, BNIP3L, BTG1, CCND2, CCPG1, CD163, CD55, CDA, CDKN1A, CEBPG, CHAC1, CLCN3,
COG5, CSGALNACT1, CXCL12, CYP1B1, DDIT3, DDIT4, DDX21, DUSP4, DUSP5, ENO2, EPRS1, F2RL1, FBLN1, GADD45A, GARS1, GCNT3, GDF15, H2AC6, HMOX1, HOMER1, ID1, IFRD1, IGFBP4, IL1R2, IL32,
KDM7A, KLF4, KLHL21, KRT81, KYNU, LCN2, MAP1B, MARCKSL1, MFAP5, MGLL, MTA1, MUC4, MUC5B, NFIL3, NFKBIA, NT5E, NUPR1, PAPSS1, PCK2, PECAM1, PHGDH, PHLDA2, PLBD1, PLTP, PSAT1,
PTP4A1, RARRES1, RBM47, RIOK3, RIOX2, RNASE1, RNASET2, S100P, SARS1, SAT1, SELENBP1, SEMA3B, SERPINB1, SFRP1, SHTN1, SIK1, SLC39A8, SLC3A2, SLC5A6, SLC7A11, SMOX, SNAI2, SOX9, SQSTM1, TCN1,
TGFBR2, TRIB3, TSC22D3, TSKU, TXN, UFM1, VAT1, VEGFA, WARS1, YARS1

Decreased expression (65):
- SPOCK1 (SPARC (osteonectin), cwcv and kazal like domains proteoglycan 1)
- SQLE (squalene epoxidase)
- XIST (X inactive specific transcript)
- EBP (EBP cholestenol delta-isomerase)
- MCM4 (minichromosome maintenance complex component 4)
- POLE2 (DNA polymerase epsilon 2, accessory subunit)
- MAGEA6 (MAGE family member A6)
- IGHM (immunoglobulin heavy constant mu)
- FEN1 (flap structure-specific endonuclease 1)
- SPRED2 (sprouty related EVH1 domain containing 2)
- NUSAP1 (nucleolar and spindle associated protein 1)
- CYB5A (cytochrome b5 type A)
- MYBL1 (MYB proto-oncogene like 1)
- DLK1 (delta like non-canonical Notch ligand 1)
- HMGCS1 (3-hydroxy-3-methylglutaryl-CoA synthase 1)
- MEIS2 (Meis homeobox 2)
- LIG1 (DNA ligase 1)
- MCM10 (minichromosome maintenance 10 replication initiation factor)
- EFR3A (EFR3 homolog A)
- SFTPA2 (surfactant protein A2)
- NCAPH (non-SMC condensin I complex subunit H)
- MAGEA3 (MAGE family member A3)
- LIMCH1 (LIM and calponin homology domains 1)
- TRAPPC3 (trafficking protein particle complex subunit 3)
- DHRS2 (dehydrogenase/reductase 2)
- NUP85 (nucleoporin 85)
- HSPA8 (heat shock protein family A (Hsp70) member 8)
- MAGEA12 (MAGE family member A12)
- KRT18 (keratin 18)
- MTCL1 (microtubule crosslinking factor 1)
- PLEKHJ1 (pleckstrin homology domain containing J1)
- MCM5 (minichromosome maintenance complex component 5)
- EXPH5 (exophilin 5)
- IDI1 (isopentenyl-diphosphate delta isomerase 1)
- GINS1 (GINS complex subunit 1)
- HMG20B (high mobility group 20B)
- H2AX (H2A.X variant histone)
- SLC4A4 (solute carrier family 4 member 4)
- CX3CR1 (C-X3-C motif chemokine receptor 1)
- ITGB1BP1 (integrin subunit beta 1 binding protein 1)
- PCLAF (PCNA clamp associated factor)
- SFTPB (surfactant protein B)
- MEIS1 (Meis homeobox 1)
- CSRP2 (cysteine and glycine rich protein 2)
- HOPX (HOP homeobox)
- ASF1B (anti-silencing function 1B histone chaperone)
- APOBEC3B (apolipoprotein B mRNA editing enzyme catalytic subunit 3B)
- ATAD2 (ATPase family AAA domain containing 2)
- KCNJ16 (potassium inwardly rectifying channel subfamily J member 16)
- TK1 (thymidine kinase 1)
- RRM2 (ribonucleotide reductase regulatory subunit M2)
- TUBB6 (tubulin beta 6 class V)
- SGK1 (serum/glucocorticoid regulated kinase 1)
- IGFBP7 (insulin like growth factor binding protein 7)
- BIRC5 (baculoviral IAP repeat containing 5)
- GGH (gamma-glutamyl hydrolase)
- GNAS (GNAS complex locus)
- KIF20A (kinesin family member 20A)
- SPARC (secreted protein acidic and cysteine rich)
- ORC1 (origin recognition complex subunit 1)
- HMGN2 (high mobility group nucleosomal binding domain 2)
- PAM (peptidylglycine alpha-amidating monooxygenase)
- GINS2 (GINS complex subunit 2)
- RGS4 (regulator of G protein signaling 4)
- CCNE2 (cyclin E2)

Set: BRD-K39829853_-666_MCF7_24.0_h_10.0_um
